Transcriptional Quiescent Muscle Vivo GSE97399 2
Mus musculus, Enrichr library RNAseq Automatic GEO Signatures Mouse

Study: GSE97399
Set type: genes differentially expressed between conditions of a GEO RNA-seq study

Up-regulated or higher (250):
Kansl2-ps, Slfn9, Gm28253, Gm21454, Gm12607, Gm44879, Pgk1-rs7, Gm21739, Gm28270, Usp9y, Or4p8, Or11a3-ps1, Gm20909, Vmn2r-ps72, Gm17177, Gm21094, Hadhb-ps, Gm14390, Glrx2, Cyb5r4, Or1m1, Gm20523, Or4c31, Gm20821, Gm17521,
Acss3, Gm29179, Gm21760, Gm29366, Idi1-ps1, GM20678, Gm29624, Skint11, Gm21820, Gm18012, Gm29528, Gm28637, Gm29633, Gm3675, Gm13040, Gm37449, Vmn2r-ps36, Gm29546, Gm21036, Vmn2r-ps20, Galntl5, Vmn1r157, Ssty2, Gm12467, Gm38149,
Gm5454, Gm29644, Gm13900, Gm21118, Vmn1r-ps80, Gm18849, Zfp957, Gapdhrt2, Or8d1b, Gm28749, Gm6590, Gm18185, Gm29048, Gm33815, Gm29474, Gm29558, Gm3563, Zfy2, Vmn1r107, Gm29159, Hesx1, Gm28146, Atg4a-ps, Gm21874, Lenep,
Gm8709, Gm8486, Gm11550, Ptchd3, Speer1k, Abca5, CH36-169F23.5, Rhox3a2, Gucd1, Gm21638, Gm18701, Gm20806, Gm2367, Gm43978, Or5p59, Gm29556, Gm28145, Gm18520, Krit1, Gm29281, Gm21035, Gm43083, AC234645.1, Vmn2r-ps74, Igkv9-123,
Gm9119, Vmn1r13, Gm28891, Gm21894, Gm21064, Gm2907, Gm28136, Gm28788, Ddx3y, Gm4850, Gm14385, Gm18796, Gm28328, Vmn2r118, Smarca5-ps, Ryr3, Cdkl4, 4921509O09Rik, Gm28533, Cul4a, Gm5596, Gm20917, Traf5, Ptges3-ps, Or4x6,
Gm21913, Gm28396, Igkv9-120, Gm28840, Gm2869, Gm28768, Gm20747, Swt1, Gm20614, Sik2, Aadacl4fm5, Or5h26, Gm3149, Gm43491, Gm18513, Gm21854, Zfy1, Or52e8, Gm7324, Gm18797, Gm20837, Gm6647, Or52m1, Gm13788, Gm15560,
Gm21497, Esp16, Gm9252, Dppa1, Gm28969, Gm21943, Rad21l, Gm2314, RP24-77E13.10, Sly, Gm14147, Aadacl2fm3, Ift80, Gm21256, Gm20803, Or6s1, Gm29377, Gm12507, Gm21861, Vmn1r84, Gm13183, Gm14391, Gm20811, Gm21858, 2210418O10Rik,
Vmn1r179, Gm21719, Cyp2c66, Gm21679, Gm8279, Spdye4b, Gm29352, Or6c69, Gm42451, Gm6457, Gm5873, Gm28597, Ncoa4-ps, Gm29195, Gm21977, Or5k15, 9230109A22Rik, Gm21088, Gm20736, Gm30638, Cpa3, Gm20825, GM29289, Gm29534, Vmn2r-ps24,
Gm28843, Gm28917, Tprgl-ps2, Vps50, Gm7494, Gm20773, 5730480H06Rik, Gm14336, Or5an1c, Gm15303, Gm27024, Vmn2r62, Vmn2r-ps42, Vmn1r87, Gm29526, Pm20d1, Gm20854, Gm20873, Trav7-6, Gm14404, Or5aa3-ps1, Gm29423, Gm14129, Tmcc1, Gm29573,
Zfp964, Gm20838, Acadsb, Gm21241, Gm11218, Gm32033, Gm3585, Gm15877, Gm9496, Zfp708, Gm11590, Gm15305, Gm28303, Glb1l3, Vmn1r155, Trav7n-6, Gm27047, Pramel59, Gm20615, Gm12814, Or10ak14, Gm6558, Pramel43, RP23-63I1.7, Alms1

Down-regulated or lower (250):
Puf60, Anxa1, Id3, Fcgrt, Dyrk1a, Rpl35, Foxk2, Dad1, Cald1, Unc45b, Arhgdia, Nfix, Snx3, Dusp1, Gprc5a, Rps12l1, Gtf2f1, Gm10243, Ranbp1, Mtss2, Trir, Fbxo11, Ttc19, CYHR1, Tomm6,
Tnfrsf12a, Rps25, Ankrd11, Rapgef1, Tmem258, Rexo2, Anxa2, Purb, Cfl1, Kdm6b, Git1, Arpc1b, C1galt1, Gm12895, Pura, Samd1, Gm13889, Trim8, S100a11, Fbrsl1, Rab1b, Rps14, Emp3, Jdp2, Junb,
Gnb1, Zswim4, Arpc2, Clstn1, Socs1, Ccnyl1, Rpl19, Hnrnpa1, Smap1, Mcrip1, B4galt5, Ryk, Rps27l, Usp7, Rpl35rt, Gm10177, Tpm3, Rnf19b, Erdr1x, 5031439G07Rik, Rpl38, Sfpq, Dlgap4, Gps2, Cyth2,
S100a10, Rpl32, Ilk, Grcc10, Btg1, Ski, Slc66a2, Ppp1ca, Pfn1, Rps28, Rpl13a, Ctdnep1, Ckap4, Arpc4, Rplp2, Akt1, Ranbp9, Gm8203, Has1, Mprip, Kdm1a, Pmepa1, Gadd45g, Alyref, Ncor1,
Phf2, Zcchc14, Snrpd2, Spred1, Srsf2, Evl, Eid2, Rcc2, Nudc, Rpl41, Emp1, Cdk2ap2, Actb, Sppl3, Klf4, S100a16, Ppia, Sub1, Jpt1, Hnrnpdl, Rpl37a, H2az1, Cd9, Selenon, Tpt1,
Rab21, Crip1, Marcks, Cdk2ap1, Fam120a, Rpl10, Card19, Arf6, Rnf10, Rpl35a-ps3, Srrt, RP23-402O17.1, Gm10275, Rpl35a-ps2, Sod1, Dvl1, Ywhaq, Ubn1, Gm6206, Gstm1, Rps23-ps1, Ccdc71l, Cuedc2, Furin, Atf4,
Gna12, Smad4, Rpl34, Bax, Larp1, Romo1, Bsg, Mbd3, Rpl31-ps8, Cmip, Ywhab, Ftl1, Ppp2cb, Mbd2, Rpl35a-ps6, Lmna, Dnttip1, Grk2, Tprg1l, Ccn2, Naca, Ubtd1, Sertad1, Bptf, Aamp,
Selenok, Ptma, Ogfr, Cables2, Rbm42, Pold4, Calm1, Cdk11b, Ptov1, Psme1, Anxa3, Atp6v0b, Nfkb1, Pkig, Rps17, Fam193b, Txn1, Atn1, Cebpb, Rac1, Gna11, Fth1, Larp1b, Cltb, Serpinf1,
Rpl30, Cox7a2, Tmem259, Rps10, Nedd8, Wtip, Elob, Axin1, Tmem265, Rnpepl1, Ier2, Rpl21, Psme2, Eno1b, Osbp, Pdlim4, Srsf9, Arf5, Zbtb20, Emc10, Rpl37, Dmwd, Pcbp2, Mta1, Rps19,
Safb2, Gatad2a, Top1, Ier5, Aebp2, Rps15, Rpl36, Capg, Brd4, Prelid1, Slk, Clcf1, Plekhm2, Ppp1r14b, Ube2z, Reps1, Qki, Brd1, Chchd2, Gm12918, Rpl35a-ps4, Pabpn1, Vasp, Pdgfa, Mgat4b
